Gene set: BRD-K07859598_Raf1 Kinase Inhibitor I_MCF7_6.0_h_10.0_um
Species: Homo sapiens
Database: Harmonizome dataset LINCS L1000 CMAP Signatures of Differentially Expressed Genes for Small Molecules
Set type: small molecule perturbation
Association: gene-small molecule associations by differential expression of gene following small molecule perturbation
Measurement: gene expression by L1000 assay

Increased expression (38):
1060P11.3 ARHGAP29 ARMCX2 ASNS CALB1 CAMK2N1 CD44 CD47 CITED2 COLEC12 CP CXCL9 ELL2 EXT1 FAM3C GADD45A IGL IL4R ITGB6 KANK1 KLHL9 PCP4 PEA15 PIK3CA PLPP3
PSG5 RGCC SEL1L3 SPON2 TFAP2A TIMP1 TIPARP TM4SF1 TNC TNFRSF11B TPM4 TRIM2 VTCN1

Decreased expression (27):
TNFRSF10B, CD93, COL6A2, RAB11FIP1, ZNF423, COL6A1, ACACB, ARHGEF40, TFF1, PSMD4, DHRS2, SLC19A2, COL5A2, TOB1, FBN1, EFHD1, PAN2, NAT1, FGFR3, INSR, ABL1, RPS11, MARCKS, OSBPL1A, EVL,
PIP, EMP3
